Organism: Homo sapiens
Source: Enrichr library LINCS L1000 Chem Pert
Set type: genes differentially expressed after treatment with a drug or compound
Resource: https://clue.io/

Up-regulated or higher (44):
- MYLK (myosin light chain kinase)
- ERLIN1 (ER lipid raft associated 1)
- ATP6V0C (ATPase H+ transporting V0 subunit c)
- CDHR1 (cadherin related family member 1)
- BABAM2 (BRISC and BRCA1 A complex member 2)
- DLK2 (delta like non-canonical Notch ligand 2)
- FAM114A2 (family with sequence similarity 114 member A2)
- CREBBP (CREB binding lysine acetyltransferase)
- CACYBP (calcyclin binding protein)
- STK25 (serine/threonine kinase 25)
- BLNK (B cell linker)
- BUB1 (BUB1 mitotic checkpoint serine/threonine kinase)
- ANKRD12 (ankyrin repeat domain 12)
- DNAH3 (dynein axonemal heavy chain 3)
- TP53 (tumor protein p53)
- CD81 (CD81 molecule)
- CYLD (CYLD lysine 63 deubiquitinase)
- CDC14A (cell division cycle 14A)
- EP300 (EP300 lysine acetyltransferase)
- CROCC (ciliary rootlet coiled-coil, rootletin)
- ATXN7L1 (ataxin 7 like 1)
- SLC25A46 (solute carrier family 25 member 46)
- CRB1 (crumbs cell polarity complex component 1)
- AKT1 (AKT serine/threonine kinase 1)
- GYS1 (glycogen synthase 1)
- GPR135 (G protein-coupled receptor 135)
- CASKIN2 (CASK interacting protein 2)
- GPATCH8 (G-patch domain containing 8)
- FCER1G (Fc epsilon receptor Ig)
- CDKN2D (cyclin dependent kinase inhibitor 2D)
- B3GALT1 (beta-1,3-galactosyltransferase 1)
- ACO2 (aconitase 2)
- CLN3 (CLN3 lysosomal/endosomal transmembrane protein, battenin)
- BLOC1S1 (biogenesis of lysosomal organelles complex 1 subunit 1)
- HESX1 (HESX homeobox 1)
- PLS1 (plastin 1)
- HNRNPH2 (heterogeneous nuclear ribonucleoprotein H2)
- DEFB1 (defensin beta 1)
- CDK1 (cyclin dependent kinase 1)
- APOE (apolipoprotein E)
- ARHGAP25 (Rho GTPase activating protein 25)
- COG7 (component of oligomeric golgi complex 7)
- UTP25 (UTP25 small subunit processome component)
- CA9 (carbonic anhydrase 9)

Down-regulated or lower (76):
ACAA2, ADAM17, ADARB1, ANK2, APMAP, ASAP2, ATF1, CALU, CASP1, CCNE2, COCH, COL4A3, COPZ1, DLEC1, EDA2R, ELOVL6, EZH2, HMBS, HNRNPH3, HSPG2, HTR3A, HTR5A, ID3, IMPDH1, INHBE,
INPP5D, IPO7, IQSEC3, ITGA2B, KAT8, KCNF1, KCNQ2, KDM4A, KLHL9, LAMP2, LSM14A, MFNG, MLX, NOX1, NOX4, NPAS2, NPHS1, NPM1, NPM3, NPY, NRP1, OGDH, OR2W1, PKLR, PPP4C,
PRAMEF11, PRAMEF12, PRDM5, PTPN2, RTN3, SLC29A1, ST8SIA2, TAX1BP1, TBC1D1, TBX10, TEAD3, TIMP3, TPSB2, WFDC8, YRDC, ZNF783, ZNF787, ZNF79, ZNF839, ZNHIT3, ZNHIT6, ZRSR2, ZSCAN12, ZSCAN16, ZYX,
ZZEF1

Gene list: CPC013 VCAP 24H-BRD-K16057611-10.0
